Organism: Homo sapiens
Source: CM4AI KOLF21J CRISPRi Gene Perturbation Atlas, Harmonizome

Up-regulated genes (258):
PTPN22, SERPINC1, LMTK1, NOXO1, LRRC15, CPA3, SERPINB7, COXFA4L2, KLHL31, DNAAF3, RCC2, FGF6, ZNF221, UTS2B, CHP2, ANKRD53, SPO11, GUCY2D, PIWIL1, KCNJ8, MISP, AKR7L, CAMK2B, CHRND, TNS4,
RTN4RL1, C1QTNF9, YPEL4, KCNQ5, CRACR2B, CLN3, PPP1R14D, CD3D, PTPRQ, GRIN3B, CST1, CRB3, NAT2, VPS4B, FAM90A11, SMTNL1, CNTNAP3B, GYPE, PLEKHG7, PIWIL3, PDF, CDC45, SLC30A9, PIK3R1, RPEL1,
EFEMP2, C1QTNF1, ISL2, ENPP3, SLC25A39, TMEM141, DND1, CFP, PRPH, LIPH, RAG2, HLX, PARP3, DNAH12, PCDHAC1, ANGPTL5, OCSTAMP, TF, PHF24, VPS8, KCNA1, PADI6, PTP4A1, LRRC51, HAUS2,
TOP2A, ANGPTL6, SLC25A10, TMEM86B, DMRTB1, NPPC, ZNF136, CATSPER3, EIF3CL, METTL4, HCRTR1, CEACAM20, SCIMP, BTBD18, DSC1, FAM50B, KRT86, SLC45A3, FMOD, ITIH4, GMFG, SMCO3, STAT4, GAS2L3, ETV3L,
RNF222, APOL6, TTC36, FEZ2, LVRN, SPEGNB, CBX7, GOLGA6L4, CD177, LY6S, CDSN, CCR9, PDC, CHRNB3, TMEM169, TRPM8, TRIM74, NIM1K, TDRD6, RAB20, BMX, GATA6, TLR7, HBB, MROH6,
TLCD4, SNTN, RPS6KC1, CFAP47, SLAMF1, PSMA3, SKIC3, DNAI7, APOB, SPACDR, GALR2, LRRC38, RAPSN, ZNF142, SPATA6, MBD3L3, SRPRB, EPHB4, TCF23, BRAP, OR56B1, SMIM47, DUSP10, ADRA1B, SLC35F4,
PANO1, GUK1, GINS4, ABCG5, NIPSNAP3B, TSGA13, UPK1B, LGALS3BP, HYOU1, ACE2, VIT, TSPOAP1, KRTCAP2, SPATA2, HBA2, NCR3LG1, PSTPIP1, TMPRSS4, MOBP, KIAA0408, DUSP8, DLK1, EXOSC2, ZNF830, GBX1,
DHODH, TIGIT, THEMIS, GRK7, TMEM44, GCOM1, CSF3, ASCL2, ADH1B, SHISA3, NCOA6, MYBPHL, LRRC36, TRIM50, GSG1, MYOC, PHF21A, ERICH6B, S100B, SEC22B, VMO1, CHST3, ATF2, ASPA, RNF144B,
ZAR1L, CACNG4, C15orf62, TBC1D15, GJB3, GAL3ST2, HEPACAM, CELF1, CKMT2, MPIG6B, CLDN22, SAMD11, SH2D7, MDC1, FOSB, CCDC198, FXYD3, TMEM119, SLC9A3, KIF19, SLC23A3, ITGA2, RAB6C, LY6K, SLC16A7,
PCDHAC2, SIM2, PLPP4, CSF3R, PRR15L, FABP1, OASL, MYH8, ZNF467, GDF6, CD302, ASCL5, DNAAF8, TSPAN8, SPRN, MDFIC, MAGED4, GFY, HTR1B, IRF4, ARRDC4, TMEM31, KLK11, LRRD1, PTGIS,
CD226, SLC6A13, ABHD2, AKAP6, OXTR, TNPO1, TTC17, NDST4

Silenced gene: EFEMP1
